Dexmedetomidine_NCI-H1792
Homo sapiens, Harmonizome dataset Tahoe Therapeutics Tahoe 100M Perturbation Atlas

Dexmedetomidine perturbation in NCI-H1792 cell line (Tahoe Therapeutics)

Set type: drug perturbation
Association: gene-drug perturbation associations by differential expression of gene following drug perturbation
Measurement: gene expression by RNA-seq

Increased expression (100):
VIM, AKAP12, STC1, TMSB10, FN1, FAM20C, CAMK1D, PITPNC1, CDH13, GAPDH, HMGA2, AGAP1, ITPR1, LOX, NRG1, MTSS1, EFNA5, GLCCI1, ITGA2, SMAD3, ANTXR2, TIMP1, EIF1, DOCK5, LRRFIP1,
PDE4D, TFPI2, SRGAP1, S100A6, ARHGAP5, ZMYND8, SERPINE2, PHLDA1, BTG1, DPYD, APBB2, TM4SF1, PTPN12, RAI14, SIPA1L1, CD55, PYGL, FNBP1, SDK1, MT2A, CLMP, PRRX1, HIPK2, PTMA, SEPTIN9,
AKAP13, CUX1, NAV2, GRB10, IL1B, MACF1, S100A10, NAV1, NRP1, NCOR2, RABGEF1, IGFBP3, RPL32, MAML3, MAGI2, EGFR, BHLHE40, TGM2, NPAS2, ETV6, RPS29, LHFPL2, MSRB3, RASSF8, TMEM165,
TMSB4X, GFPT2, RPS19, BMERB1, RAB27B, RPS8, RPL31, PFKFB3, IQGAP1, BASP1, HIP1, GALNT18, OXR1, ZFHX3, BPTF, RND3, FBN1, TPT1, MARCKS, RPL37A, IFI6, ANKRD28, NHS, SRRM2, IFI16

Decreased expression (100):
- NAMPT (nicotinamide phosphoribosyltransferase)
- PCBP2 (poly(rC) binding protein 2)
- HSPA5 (heat shock protein family A (Hsp70) member 5)
- FAM13A (family with sequence similarity 13 member A)
- RBM39 (RNA binding motif protein 39)
- UBA6 (ubiquitin like modifier activating enzyme 6)
- HELZ (helicase with zinc finger)
- RICTOR (RPTOR independent companion of MTOR complex 2)
- ATP13A3 (ATPase 13A3)
- ELL2 (elongation factor for RNA polymerase II 2)
- SPAG9 (sperm associated antigen 9)
- USP3 (ubiquitin specific peptidase 3)
- UBR5 (ubiquitin protein ligase E3 component n-recognin 5)
- FHIP1A (FHF complex subunit HOOK interacting protein 1A)
- ITGB1 (integrin subunit beta 1)
- PDK3 (pyruvate dehydrogenase kinase 3)
- KDM3A (lysine demethylase 3A)
- TXNRD1 (thioredoxin reductase 1)
- WAC (WW domain containing adaptor with coiled-coil)
- DYRK1A (dual specificity tyrosine phosphorylation regulated kinase 1A)
- NUP58 (nucleoporin 58)
- RNF145 (ring finger protein 145)
- PARP8 (poly(ADP-ribose) polymerase family member 8)
- CCNL1 (cyclin L1)
- SOD2 (superoxide dismutase 2)
- QKI (QKI, KH domain containing RNA binding)
- MAP3K2 (mitogen-activated protein kinase kinase kinase 2)
- CNOT2 (CCR4-NOT transcription complex subunit 2)
- GOLGA4 (golgin A4)
- MARCHF6 (membrane associated ring-CH-type finger 6)
- ZNF292 (zinc finger protein 292)
- CD109 (CD109 molecule)
- ZEB1 (zinc finger E-box binding homeobox 1)
- FNDC3B (fibronectin type III domain containing 3B)
- NBAS (NBAS subunit of NRZ tethering complex)
- PARD3 (par-3 family cell polarity regulator)
- ERO1A (endoplasmic reticulum oxidoreductase 1 alpha)
- COPA (coat protein complex I subunit alpha)
- STRN3 (striatin 3)
- BTAF1 (B-TFIID TATA-box binding protein associated factor 1)
- ARL5B (ARF like GTPase 5B)
- CDC73 (cell division cycle 73)
- XPO1 (exportin 1)
- PTPRJ (protein tyrosine phosphatase receptor type J)
- PIAS2 (protein inhibitor of activated STAT 2)
- UGCG (UDP-glucose ceramide glucosyltransferase)
- OGA (O-GlcNAcase)
- RLF (RLF zinc finger)
- PPP2R2A (protein phosphatase 2 regulatory subunit Balpha)
- PIK3C2A (phosphatidylinositol-4-phosphate 3-kinase catalytic subunit type 2 alpha)
- MYO1B (myosin IB)
- PSMD14 (proteasome 26S subunit, non-ATPase 14)
- ADAM9 (ADAM metallopeptidase domain 9)
- TBL1XR1 (TBL1X/Y related 1)
- USP9X (ubiquitin specific peptidase 9 X-linked)
- NPTN (neuroplastin)
- SUCO (SUN domain containing ossification factor)
- GPC6 (glypican 6)
- LCORL (ligand dependent nuclear receptor corepressor like)
- HSP90B1 (heat shock protein 90 beta family member 1)
- CHD1 (chromodomain helicase DNA binding protein 1)
- DHX15 (DEAH-box helicase 15)
- AP3S1 (adaptor related protein complex 3 subunit sigma 1)
- ACTR3 (actin related protein 3)
- CDK17 (cyclin dependent kinase 17)
- PPP1R15B (protein phosphatase 1 regulatory subunit 15B)
- TM9SF3 (transmembrane 9 superfamily member 3)
- AHR (aryl hydrocarbon receptor)
- DLG1 (discs large MAGUK scaffold protein 1)
- DDIT3 (DNA damage inducible transcript 3)
- KCTD9 (potassium channel tetramerization domain containing 9)
- MYOF (myoferlin)
- LUC7L3 (LUC7 like 3 pre-mRNA splicing factor)
- MED13L (mediator complex subunit 13L)
- PDIA6 (protein disulfide isomerase family A member 6)
- MAP4K5 (mitogen-activated protein kinase kinase kinase kinase 5)
- YME1L1 (YME1 like 1 ATPase)
- PPP2R5E (protein phosphatase 2 regulatory subunit B'epsilon)
- ANXA1 (annexin A1)
- RIOK3 (RIO kinase 3)
- HNRNPA2B1 (heterogeneous nuclear ribonucleoprotein A2/B1)
- KMT2C (lysine methyltransferase 2C)
- EDIL3 (EGF like and discoidin domains 3)
- RTN4 (reticulon 4)
- HNRNPC (heterogeneous nuclear ribonucleoprotein C)
- FOXO3 (forkhead box O3)
- ANXA5 (annexin A5)
- ARF4 (ARF GTPase 4)
- MXD1 (MAX dimerization protein 1)
- ADAM17 (ADAM metallopeptidase domain 17)
- NCKAP1 (NCK associated protein 1)
- CRIM1 (cysteine rich transmembrane BMP regulator 1)
- PDPK1 (3-phosphoinositide dependent protein kinase 1)
- PRELID2 (PRELI domain containing 2)
- RBM33 (RNA binding motif protein 33)
- RAB8B (RAB8B, member RAS oncogene family)
- TMEM123 (transmembrane protein 123)
- GLS2 (glutaminase 2)
- KDM2A (lysine demethylase 2A)
- SPRED2 (sprouty related EVH1 domain containing 2)
